Organism: Homo sapiens
Source: Enrichr library LINCS L1000 Chem Pert
Set type: genes differentially expressed after treatment with a drug or compound
Resource: https://clue.io/

Up-regulated or higher (96):
ACSBG1, ACTG1, ADCY2, ADCYAP1, ADH5, ADRA2A, ADRA2B, AKAP13, AMPD1, AP2S1, APOE, ARHGAP12, ARHGEF10, ARID1A, ARSD, ASRGL1, ATP6V0A1, AURKA, BEX4, BSPRY, BTBD3, C11orf71, C5, C6orf62, CA4,
CALU, CCDC59, CCL25, CCNC, CCND1, CD4, CDH3, CEP104, CFH, CHML, CORO1A, CTF1, DAPK1, DERA, DICER1, DKFZP434A062, DPM2, DVL1, ECD, ELAC2, ERG, ESR1, ETHE1, FBXL12, FBXO9,
FERMT2, FOSL2, HDAC6, HEMK1, HSP90B1, HSPH1, HUNK, HUS1, IKBKB, IKBKE, INO80B, ITGB3, JAK1, KDM4A, KIF5C, MAPRE3, MELK, MPC2, NOX4, NPHP4, NR2C2, NREP, PGRMC1, PHGDH, PKP3,
PLA2G2E, PLCB3, PMAIP1, PMS2P5, PPP1R14B, PRCP, PRX, PTK2B, PTMA, PTPRC, RAD50, RIMS2, SLC30A10, SRPK3, TAF1A, TMEM97, TRIM13, UBE2C, UCP3, WASHC3, ZNF586

Down-regulated or lower (45):
- GNAS (GNAS complex locus)
- ZNF93 (zinc finger protein 93)
- ASS1 (argininosuccinate synthase 1)
- ZSCAN16 (zinc finger and SCAN domain containing 16)
- DNPH1 (2'-deoxynucleoside 5'-phosphate N-hydrolase 1)
- AFM (afamin)
- GAPDH (glyceraldehyde-3-phosphate dehydrogenase)
- ZYX (zyxin)
- LSR (lipolysis stimulated lipoprotein receptor)
- DOK2 (docking protein 2)
- ZPBP (zona pellucida binding protein)
- ZNHIT1 (zinc finger HIT-type containing 1)
- DAG1 (dystroglycan 1)
- CALM1 (calmodulin 1)
- ZSCAN12 (zinc finger and SCAN domain containing 12)
- DAXX (death domain associated protein)
- BLVRA (biliverdin reductase A)
- ZNHIT2 (zinc finger HIT-type containing 2)
- ABCE1 (ATP binding cassette subfamily E member 1)
- ALDOA (aldolase, fructose-bisphosphate A)
- LYRM1 (LYR motif containing 1)
- TERF2IP (TERF2 interacting protein)
- RXYLT1 (ribitol xylosyltransferase 1)
- BEND5 (BEN domain containing 5)
- ALDH3B1 (aldehyde dehydrogenase 3 family member B1)
- ZNF839 (zinc finger protein 839)
- HCN2 (hyperpolarization activated cyclic nucleotide gated potassium and sodium channel 2)
- DYNLL1 (dynein light chain LC8-type 1)
- COLEC11 (collectin subfamily member 11)
- BABAM2 (BRISC and BRCA1 A complex member 2)
- IPO13 (importin 13)
- TNFRSF4 (TNF receptor superfamily member 4)
- ZRSR2 (zinc finger CCCH-type, RNA binding motif and serine/arginine rich 2)
- GAR1 (GAR1 ribonucleoprotein)
- POLR1HASP (POLR1H antisense, pseudogene)
- GM2A (ganglioside GM2 activator)
- ACSL1 (acyl-CoA synthetase long chain family member 1)
- BMP7 (bone morphogenetic protein 7)
- MBNL1 (muscleblind like splicing regulator 1)
- ZZEF1 (zinc finger ZZ-type and EF-hand domain containing 1)
- CRYZ (crystallin zeta)
- TBP (TATA-box binding protein)
- CLEC1B (C-type lectin domain family 1 member B)
- ALDH9A1 (aldehyde dehydrogenase 9 family member A1)
- ATN1 (atrophin 1)

Gene list: CPC014 HA1E 6H-BRD-A25337146-10.0
